Perturbed factor: INO80 (DataSet_03_344)
Species: Homo sapiens
Database: KnockTF
Method: differential expression after knockdown or knockout of a transcription factor or cofactor; direction is not given

Most changed genes, in the source's order (500):
ESRG, GSTA3, BRS3, DACH1, LINC02914, OR4A16, HSPB7, SERPINB3, FLJ25758, BSX, ERG, MYADML, MTRNR2L4, XK, DNASE1L2, KCNK9, CHRNB4, SERPINB4, TAS2R41, GRM2, FMOD, HNF4G, TMEM225, SPINT3, AADACL4,
ALDH3B2, TASL, ANKRD1, PTPRB, HCK, OR4E2, LAPTM5, ITGB8, CCL2, CTSG, MTCP1, DRD1, CCL23, AREG, GALNT5, IRX2-DT, FAM120A2P, NTSR1, MMP8, MAGEC2, TMC2, C1orf116, OR5M11, ZNF114, SNORD114-18,
LOC148696, HFM1, KRT25, TLL1, PRDM12, TMEM72, GALNT8, HEPACAM2, SCUBE3, CD2AP, OR10G9, XDH, OR3A1, EFEMP1, NGF, NTNG2, PDGFB, SLC67A1-AS, BTG4, TREML1, PGA3, IGSF5, MORC1, IL1A, S1PR5,
PRSS12, FOXD4L5, ETV7, LOC93432, COMP, SDR42E1, OR52E8, TTTY3, OR56A3, EIF5A2, CAPS2, RNF150, PRTN3, KIAA1614, SERPINB8, FGF19, LUM, IGLL5, PDE1A, ANO9, MEGF6, TLR9, TCTN2, ZNF781, PKDREJ,
DCP2, SERPINB5, KRT74, CPN2, OR4K13, FXYD1, OTUB2, CRTAM, RGPD1, SLC1A4, CD200, PIP5K1B, CFAP77, PRR21, TTPA, FOXS1, MYH8, TMEM89, TNN, SH2D1B, ADPRHL1, ODF4, NOVA2, ATP8A1, CD6,
CDYL2, MMP12, OR2G2, FPGT-TNNI3K, ACTRT1, RAB3B, SLC2A7, FGL1, COL6A3, OR2B3, PEG3-AS1, ZBP1, SLC17A9, OR10A4, DGKH, ABCG8, USP9Y, IL1RAP, PSG1, SULT1C3, NUP62CL, ZNF674, NEUROG1, SNORD59B, LIX1,
TBX21, RBM47, OR8J3, CLDN1, OR10G8, PGM2L1, RYR3, NEFH, EGR2, PSORS1C3, PLAC8, TYRO3P, PRSS37, ZNF554, GFRA4, NAALAD2, FRG2, TPTE2P1, DRD3, GARIN4, CPEB3, NTN4, CAPN6, RRAD, OR8U1,
CORIN, CSN1S1, YOD1, DEFB126, TNFRSF13B, CCDC60, ROBO4, MYL3, KBTBD8, OR8J1, GPR149, PRMT8, GALNT6, IL6, ADD2, ARHGAP8, SEC16B, PPP1R14D, MEOX1, SPANXN1, BSPH1, INHBA, TRIM22, OR51E2, SYCN,
MAP7D2, SCN5A, PMCH, KLK10, MYH4, TTC33, FGR, MYT1, FCRL2, MICAL2, OR5D14, A1CF, PNOC, WFDC5, MTX3, HES7, HINT3, WNT11, FGL2, HERC3, REDIC1, SLC12A3, TMEM64, MAFB, NFAM1,
PRPH2, GIMAP4, FAM135B, TRIM40, CD163, FRG2C, KLHDC8A, C14orf180, PTGIR, UQCC6, SPATA9, PPARG, TMEM132E-DT, C11orf96, PAPPA, OR52R1, KLHL15, ANGPTL4, ENC1, EVX2, OR5K1, SNORD115-23, GDPD3, HFE, ZNF536,
PARM1, AFG2A, SLC2A14, SCGB2A1, CRB3, HPR, SPON2, CITED4, PNLDC1, MMRN1, PELI2, DNAI3, PTPN9, GPR142, HTR1D, OSTM1, TMEM170B, SNORD116-13, KISS1, PTGER1, CLN8, ACSBG2, STX1B, TDG, FXYD7,
SNX17, CXCL10, GNB4, VDR, NIPA1, OR4A5, RHOXF1, KLHL38, TRNP1, OR6C68, GABBR2, KLK1, TMEM202, KLHL28, STYK1, OVGP1, ELANE, GRIA3, PRR23B, TMEM130, SLC7A11, SPATA3, DPY19L2P3, PLPP4, DORIP1,
ACTL7A, C10orf67, RBM11, DOC2A, ELAVL3, RGS8, SLC22A4, SEZ6, INHA, GBA2, SERPINI2, POU6F1, DNAH9, ADAM32, MEX3B, C11orf87, SMARCA2, GADL1, P2RX6P, GPR137C, TEX11, AOC3, OR10P1, ELOVL4, OR10J5,
DDX25, C19orf33, TTTY22, TSKS, PPBP, TRIL, ORM2, GXYLT1, SLCO5A1, HES1, TRIB3, TIGD3, CYP1A1, INSL6, GMFG, CDC42BPG, KIR2DL4, EFHD2, RTP2, ZDBF2, NOG, TXNDC2, RGSL1, IRAK2, NLRP11,
ELMOD2, STATH, OR2A5, NKX3-2, ADAMTS12, IFNA21, GDF15, WDFY2, IL27RA, LRRC30, UBD, MORN5, CREB3L3, SEC31B, SFRP5, KAT2B, GAGE1, SPMIP5, LOC442132, ARSJ, ART3, TTPAL, IL17B, ATOH8, ADAM8,
SPINK2, ZNF575, DPRXP4, PUS7L, GREM1, SLN, HCG9, SLAMF8, GPR63, GRM8, TCF23, GRHL1, GRK4, OR13C4, TMEM74, LILRA2, CA13, NPHS1, SLC36A3, PCDH18, POM121L10P, SLC24A3, MFNG, NCF2, ZAP70,
THPO, C1orf210, TM4SF19, SCGB2A2, TNFRSF12A, FUT7, HPGDS, LOC100131496, C9orf72, P2RX1, FSCN3, CXCL14, SNORD117, EFNB2, LYZL4, KLHL2, FAM168A, DENND1B, CLDN12, OR5P2, TPD52L3, FCGR1A, MGC2889, ZNF599, CLDN4,
HORMAD2, ELF3, LHFPL1, CACNG6, SACK1C, PLP1, LIF, NLRP6, LBH, HOXA3, SLC7A10, FAM89A, ZNF876P, IQCF3, SLC22A25, TM4SF18, PAMR1, JUNB, EDN1, PYGO1, IER3, SLAIN2, ZSWIM5, OXTR, BTBD18,
ZAR1L, TMC1, AGBL2, UHMK1, BARX2, SLIRP-OT1, B3GALT2, NPY5R, CSTA, GPR180, FAM169A, TTC9B, NUP210L, PCP4L1, LMTK3, NCEH1, FRS3, GABRR1, LEMD1, CPEB2, AJAP1, CCL21, LOC729966, ASB2, TXNIP,
OR1N2, GRB14, CEBPE, PPP2R2B, ALX3, EGFL6, KCNK3, FGF18, KPNA5, PSG11, LGSN, SNORD90, PRL, PTPRT, TTTY7, C2CD4A, FAAH, SDS, PURB, COL5A3, PLEKHN1, COL28A1, UBE2V2, DBH, PDE11A
